Organism: Homo sapiens
Source: ChEA3 benchmark signatures
Content: genes that go up after a single transcription factor is knocked out, knocked down or overexpressed (GEO study)

Genes (327):
AURKB, CDC123, RPS26, AARS1, MAP2K2, HACD1, PEPD, VDAC1, TRIM51, KPNA6, JTB, LAPTM4B, EMD, ALKBH5, RNASEK, SURF4, CNOT11, POLR2A, FAM50A, NUCB1, VKORC1, CAP1, MARCKS, APEX1, OAZ1,
SHMT2, ID3, RANBP1, HOXB7, RPL13AP3, PTTG1IP, TPI1, ZFHX3, HPRT1, PTBP1, MANF, GNAS, GUK1, CLDN11, RAB34, RRAGD, RPS18, DDIT4, CENPV, ATP5PD, HDGF, TRMT112, RNA28S5, MTA3, GBA1,
CD81, RBM20, CAPNS1, ACOT13, EIF4H, CHCHD10, SNRNP40, MFGE8, PDIA6, MSH3, MTA1, TNFRSF12A, PRPS1, SLC3A2, MRPS24, JUND, APOE, CCT7, HNRNPR, KRT10, UTP14A, WARS1, DYNLL1, TUBB3, ZNF486,
EEF1G, TMUB1, FAM171A1, PSMB5, TTC3, IGFBP2, GNB1, SUMO3, MRPL51, PARP1, GSTP1, IRX3, RABAC1, NUCLEOLIN, ACTG1, NOP56, NDUFAB1, NIPSNAP1, NPC2, HOXB8, EMP3, PHB2, ARL2, M6PR, PGAM1,
KRTCAP2, CNBP, CISD1, SNRPG, HNRNPD, TSPO, POLE4, GTF3A, APRT, P4HB, PABPC4, BSG, RPS2, NEU1, GABPB2, WDR82, TENT5A, SHC1, TMED10P1, MED6, RPL15, HSPA8, CD151, PSMB6, COLGALT1,
PUF60, PRPF31, ZNF503, RRAS, PLAAT3, APP, MLEC, TMEM17, CDK4, RSL1D1, TMBIM6, PLBD1, MSRB2, CDC25B, RHBDD2, RPL13AP6, SLC7A5, DAZAP2, UBA52, ATP6V0D1, EIF5A, SLC25A39, SSU72, XTBD1, COXFA4,
PRAME, H3-3A, CKAP4, RALY, PPP1R14B, HNRNPAB, PIPSL, IGF2R, FLOT2, CTDSP2, FAU, SRSF9, SSR4, RPS9, INPPL1, ARL2BP, FLOT1, MYL6, CDAN1, LAGE3, PSMB4, HOXB5, RPL18, RRM1, HMGA1,
WBP2, DUSP3, HLA-A, SF3B2, RPN1, NFIX, ACTN1, TUBB2B, SF3B4, MTHFD1L, UQCRC1, ITM2C, H3P6, GPX4, NDUFS5, MARCKSL1, RPLP2, HINT2, NME1-NME2, POLR2F, SH3GLB2, DUSP19, MYL12A, YBX1, RPS5,
RN7SL1, MRPL12, DNPH1, ALCAM, SLC29A2, ALDOA, AKT1, UQCC2, PPP1CA, RPLP1, FSCN1, DDX21, PSMD4, DNASE2, TMEM147, SRSF2, TIMP1, MRFAP1, TPM2, FARSB, HEXB, KIF1A, GAPDH, NDUFA3, LONP1,
CTPS1, EEF2, HSD17B14, MYH10, COX8A, RAB32, LDHA, CHFR, UBA1, TUBA1A, AGO2, ECH1, RPS19, PPP2R1A, ATP5F1A, SLC35B1, TMEM69, NREP, RPL11, EIF3F, RHOBTB3, C1QBP, TUBB, MIF, BRI3,
CUTA, NME3, TXNDC17, PTMS, QPRT, ALDH7A1, CTXN1, HOXA5, ERGIC3, COX6A1, TUBA1C, NFE2L2, RXYLT1, HDAC1, TTL, HNRNPUL1, PCBP1, UROS, MLF2, CCND1, NDUFB11, AHSA1, HNRNPL, LDOC1, GSTO1,
HES4, HSP90AB1, CTSA, LGALS1, ZNF549, ATP5MC2, DYNC1H1, SRRM2, IGFBP6, COX5A, CST3, SNRNP70, PON2, RTL8C, BUD23, MSX1, ERAP2, PSMB2, CNDP2, NR2F1, YWHAB, HMOX1, NME4, LITAF, FASN,
PRL, RPL38, EPN1, ATP5F1B, NDUFA11, PRDX5, METTL3, ACTB, SPCS1, NAXE, MORF4L2, ATRAID, PSMD1, EEF1A2, PEBP1, EDF1, TMSB10, RHOA, TBX2, TKT, ZNF219, RPS24, ATP5F1D, RPL3, LSM7,
TUFM, ATP6AP1

Experiment: NR2F2 KD HUMAN GSE47438 CREEDSID GENE 2214 UP
